# BRD-K60064462

Organism: Homo sapiens
Source: Harmonizome dataset LINCS L1000 CMAP Chemical Perturbation Consensus Signatures
Set type: small molecule perturbation
Association: gene-small molecule associations by differential expression of gene following small molecule perturbation
Measurement: gene expression by L1000 assay

Increased expression (50):
- BTK (Bruton tyrosine kinase)
- PLA2G7 (phospholipase A2 group VII)
- NFKBIB (NFKB inhibitor beta)
- MS4A1 (membrane spanning 4-domains A1)
- CEP57 (centrosomal protein 57)
- TOR1A (torsin family 1 member A)
- MEF2C (myocyte enhancer factor 2C)
- CMKLR1 (chemerin chemokine-like receptor 1)
- KMO (kynurenine 3-monooxygenase)
- ADAMDEC1 (ADAM like decysin 1)
- NR1H3 (nuclear receptor subfamily 1 group H member 3)
- CD86 (CD86 molecule)
- HLA-DOB (major histocompatibility complex, class II, DO beta)
- CR2 (complement C3d receptor 2)
- NCKAP1L (NCK associated protein 1 like)
- FAIM2 (Fas apoptotic inhibitory molecule 2)
- DCTN2 (dynactin subunit 2)
- SUV39H1 (SUV39H1 histone lysine methyltransferase)
- FGF20 (fibroblast growth factor 20)
- ALCAM (activated leukocyte cell adhesion molecule)
- KYAT3 (kynurenine aminotransferase 3)
- LHFPL2 (LHFPL tetraspan subfamily member 2)
- CLIC2 (CLIC family member 2)
- GCHFR (GTP cyclohydrolase I feedback regulator)
- PRKACB (protein kinase cAMP-activated catalytic subunit beta)
- BANK1 (B cell scaffold protein with ankyrin repeats 1)
- IRAG2 (inositol 1,4,5-triphosphate receptor associated 2)
- FCRL2 (Fc receptor like 2)
- RGS13 (regulator of G protein signaling 13)
- SNAP23 (synaptosome associated protein 23)
- SNCG (synuclein gamma)
- CTNNA2 (catenin alpha 2)
- BLNK (B cell linker)
- SLC25A38 (solute carrier family 25 member 38)
- PLCG2 (phospholipase C gamma 2)
- HS2ST1 (heparan sulfate 2-O-sulfotransferase 1)
- DHX40 (DEAH-box helicase 40)
- MAP2K6 (mitogen-activated protein kinase kinase 6)
- DKK4 (dickkopf Wnt signaling pathway inhibitor 4)
- SMS (spermine synthase)
- PIP5K1B (phosphatidylinositol-4-phosphate 5-kinase type 1 beta)
- ELK1 (ETS transcription factor ELK1)
- TRAPPC2 (trafficking protein particle complex subunit 2)
- TWF1 (twinfilin actin binding protein 1)
- CXCL9 (C-X-C motif chemokine ligand 9)
- DAP (death associated protein)
- AVIL (advillin)
- CLDN8 (claudin 8)
- CD180 (CD180 molecule)
- MMP12 (matrix metallopeptidase 12)

Decreased expression (54):
- FRS2 (fibroblast growth factor receptor substrate 2)
- RUVBL1 (RuvB like AAA ATPase 1)
- MYH10 (myosin heavy chain 10)
- MAP3K6 (mitogen-activated protein kinase kinase kinase 6)
- EML1 (EMAP like 1)
- TPPP3 (tubulin polymerization promoting protein family member 3)
- IFT81 (intraflagellar transport 81)
- GNAS (GNAS complex locus)
- UBE3B (ubiquitin protein ligase E3B)
- SVIL (supervillin)
- OCA2 (OCA2 melanosomal transmembrane protein)
- RCAN3 (regulator of calcineurin 3)
- MYLK3 (myosin light chain kinase 3)
- DZANK1 (double zinc ribbon and ankyrin repeat domains 1)
- RRAD (RRAD, Ras related glycolysis inhibitor and calcium channel regulator)
- ZMYND10 (zinc finger MYND-type containing 10)
- ABCF1 (ATP binding cassette subfamily F member 1)
- SKI (SKI proto-oncogene)
- JHY (junctional cadherin complex regulator)
- RPS4Y1 (ribosomal protein S4 Y-linked 1)
- ZFAND5 (zinc finger AN1-type containing 5)
- ARMC9 (armadillo repeat containing 9)
- RASAL2 (RAS protein activator like 2)
- ZBBX (zinc finger B-box domain containing)
- ULK2 (unc-51 like autophagy activating kinase 2)
- GON4L (gon-4 like)
- RHOBTB1 (Rho related BTB domain containing 1)
- RALGAPB (Ral GTPase activating protein non-catalytic subunit beta)
- SPEF1 (sperm flagellar and cilia associated 1)
- SKIL (SKI like proto-oncogene)
- PLAG1 (PLAG1 zinc finger)
- KIF3B (kinesin family member 3B)
- PGGHG (protein-glucosylgalactosylhydroxylysine glucosidase)
- TGFB3 (transforming growth factor beta 3)
- ERC1 (ELKS/RAB6-interacting/CAST family member 1)
- ITSN1 (intersectin 1)
- SOAT2 (sterol O-acyltransferase 2)
- RUSC1 (RUN and SH3 domain containing 1)
- PPP2R3A (protein phosphatase 2 regulatory subunit B''alpha)
- COG7 (component of oligomeric golgi complex 7)
- PAFAH1B1 (platelet activating factor acetylhydrolase 1b regulatory subunit 1)
- ZNF287 (zinc finger protein 287)
- ANTXR1 (ANTXR cell adhesion molecule 1)
- CHML (CHM like Rab escort protein)
- RIBC2 (RIB43A domain with coiled-coils 2)
- DLEC1 (DLEC1 cilia and flagella associated protein)
- MPDZ (multiple PDZ domain crumbs cell polarity complex component)
- FMO2 (flavin containing dimethylaniline monoxygenase 2)
- LRP2BP (LRP2 binding protein)
- CCP110 (centriolar coiled-coil protein 110)
- CFAP45 (cilia and flagella associated protein 45)
- RING1 (ring finger protein 1)
- DNAI7 (dynein axonemal intermediate chain 7)
- ZNF276 (zinc finger protein 276)
